# ZNF346

Organism: Homo sapiens
Source: CM4AI KOLF21J CRISPRi Gene Perturbation Atlas, Harmonizome

Up-regulated genes (222):
ABTB1, ACSBG1, ADGRD1, ADORA3, AFDN, AMER2, AMPD1, ANKRD30B, ANKRD62, ANXA2R, APOBEC3A, APOO, AQP1, ATP13A4, ATP2C1, AWAT2, B4GALNT1, BDKRB1, BLOC1S2, BRINP3, BTNL2, C1GALT1C1L, C2orf78, CACNG3, CAPN14,
CBLB, CCDC146, CDH10, CDKN2A, CELA3A, CGB3, CORT, COXFA4L2, CRYGC, CSF3R, CYP3A43, DAW1, DHX29, DHX33, DIRAS3, DLX2, DLX3, DRD3, DSC1, DSE, DSG1, DUSP13B, ECE2, EDN1, EFCAB9,
EIF2S3B, ELF4, ELP4, ENPP3, EPPIN, ERICH6, EVI2A, FAM81B, FBXL20, FGFBP2, FLACC1, FRG2C, FUT3, FUT6, GAGE2A, GALR3, GARIN1A, GARIN6, GEM, GEMIN5, GJA3, GNGT2, GOLGA6B, GOLGA6D, GOLGA8O,
GOLGA8T, GPR21, GPR26, GPR85, GPX5, GRB2, HAS1, HDC, HEATR9, HERC3, HLA-DPA1, HRH4, HSPB9, IDO2, IGSF6, IL17REL, IL1R2, IL36R, IQUB, KCNA6, KCNH1, KDELR3, KLB, KLF4, KRABD1,
KRT80, LGALS3BP, LPL, LRRC15, LTB4R2, LTN1, MAGI1, MAPK15, MARCOL, MC5R, MCHR1, MET, MICOS10, MID1, MRAP, MSMP, MTM1, MTTP, MUC5B, MYO1G, MYOC, NELFB, NEU4, NFIL3, NFILZ,
NOBOX, NOG, NPHP4, NYAP2, OCIAD2, OR10AG1, OR1A1, OR2B11, OR52I2, OR56A5, OR6B3, OR9Q1, OVCH1, OXGR1, P2RY2, P3H3, PABPC1L2B, PADI6, PANO1, PAQR7, PCDHA3, PCDHGA2, PCDHGA4, PDP2, PF4V1,
PHACTR3, PIEZO2, PODN, POTEI, PPP4R3B, PRH2, PRRT1B, PRSS36, PRSS37, PTGDR, PVRIG, RAD51AP2, RANBP2, RASSF6, RFPL2, RGS4, RHOJ, RNF115, RNH1, ROPN1L, RPEL1, SBSN, SCNN1B, SCRG1, SERPINC1,
SERTM1, SFTA2, SH3RF3, SLC2A7, SLC34A3, SLC6A12, SLFN12L, SMC5, SMIM15, SMYD4, SNF8, SNRPG, SP9, SPATA22, SPINK1, SPOCK2, SRGN, ST18, STAB1, STX10, SULT1B1, TAS1R1, TASOR, TDRD12, TDRD6,
TEX53, TGFBRAP1, TIE1, TM7SF3, TMCO6, TMEM238L, TMEM82, TMPRSS7, TREM2, TRPM5, TSEN34, TSHZ1, TSPAN19, TTC17, TTLL2, UBE2V2, UNC5A, UTF1, UTS2, XAF1, ZAR1, ZNF467
